Set: Belumosudil_A-172
Species: Homo sapiens
Database: Harmonizome dataset Tahoe Therapeutics Tahoe 100M Perturbation Atlas
Description: Belumosudil perturbation in A-172 cell line (Tahoe Therapeutics)
Set type: drug perturbation
Association: gene-drug perturbation associations by differential expression of gene following drug perturbation
Measurement: gene expression by RNA-seq

Increased expression (100):
AKAP12, KCNMA1, TRIO, SPARC, CDH13, PALM2AKAP2, BHLHE40, ABCA1, HNRNPU, LOXL2, AUTS2, MT2A, DCBLD2, HIVEP2, SLC39A11, SEPTIN9, FNDC3B, HSP90AA1, ANKRD11, FBXL7, MYH9, KLF7, PPP1R15A, FMNL2, GPC6,
HNRNPA2B1, ADM, SQSTM1, RPL19, PLEC, CRIM1, DTNA, EIF1, LUC7L3, RUNX1, NAP1L1, ATP13A3, VEGFA, ZMIZ1, AKT3, EGLN1, CALD1, SHB, EFNA5, TNFAIP2, NAMPT, MSN, MSI2, SPTAN1, PIEZO1,
DIRAS3, EIF4G1, ABTB2, IMMP2L, MYOF, L1CAM, TPM1, ZNF292, OPTN, YWHAZ, HIVEP3, ANK2, RNF145, SETD5, ADAR, HIVEP1, SBF2, DOCK9, DBN1, SEMA3C, PGK1, AFF3, NUPR1, TNFRSF10B, TNIP1,
ARRDC3, CACNA2D3, AMPD3, SLC20A1, ANKRD12, NEDD4L, ERBIN, LINGO2, PFKP, RPS8, PICALM, RPS6, ITGA2, SUCNR1, CAMK1D, TNFAIP3, NAV2, SPTBN1, KIF13A, ITGA6, EIF4H, PRELID2, GANAB, AHNAK2, NR3C1

Decreased expression (100):
- LOX (lysyl oxidase)
- UBC (ubiquitin C)
- GAPDH (glyceraldehyde-3-phosphate dehydrogenase)
- COL8A1 (collagen type VIII alpha 1 chain)
- HSPA5 (heat shock protein family A (Hsp70) member 5)
- SERPINE1 (serpin family E member 1)
- COL3A1 (collagen type III alpha 1 chain)
- TMSB10 (thymosin beta 10)
- IGFBP3 (insulin like growth factor binding protein 3)
- LDHA (lactate dehydrogenase A)
- ARL6IP1 (ARL6 interacting reticulophagy regulator 1)
- COL1A2 (collagen type I alpha 2 chain)
- VIM (vimentin)
- COL5A1 (collagen type V alpha 1 chain)
- LOC112694756 (uncharaterized LOC112694756)
- CALU (calumenin)
- ZC3HAV1 (zinc finger CCCH-type containing, antiviral 1)
- RPS27A (ribosomal protein S27a)
- RABGEF1 (RAB guanine nucleotide exchange factor 1)
- TFPI (tissue factor pathway inhibitor)
- PKM (pyruvate kinase M1/2)
- COL5A2 (collagen type V alpha 2 chain)
- CD99 (CD99 molecule (Xg blood group))
- ATP1B1 (ATPase Na+/K+ transporting subunit beta 1)
- MARCKS (myristoylated alanine rich protein kinase C substrate)
- CAVIN1 (caveolae associated protein 1)
- TPM4 (tropomyosin 4)
- ADAMTS6 (ADAM metallopeptidase with thrombospondin type 1 motif 6)
- SPAG9 (sperm associated antigen 9)
- S100A6 (S100 calcium binding protein A6)
- COPA (coat protein complex I subunit alpha)
- ACBD3 (acyl-CoA binding domain containing 3)
- SH3BP5 (SH3 domain binding protein 5)
- TXNIP (thioredoxin interacting protein)
- ABL2 (ABL proto-oncogene 2, non-receptor tyrosine kinase)
- ABI3BP (ABI family member 3 binding protein)
- LMNA (lamin A/C)
- P4HA2 (prolyl 4-hydroxylase subunit alpha 2)
- ENO1 (enolase 1)
- HLA-B (major histocompatibility complex, class I, B)
- ZBTB20 (zinc finger and BTB domain containing 20)
- TAGLN2 (transgelin 2)
- CLIC4 (CLIC family member 4)
- SEMA5A (semaphorin 5A)
- MT1X (metallothionein 1X)
- SCD (stearoyl-CoA desaturase)
- STC1 (stanniocalcin 1)
- HDLBP (high density lipoprotein binding protein)
- SLC38A1 (solute carrier family 38 member 1)
- NUFIP2 (nuclear FMR1 interacting protein 2)
- ARF1 (ARF GTPase 1)
- PHLDA1 (pleckstrin homology like domain family A member 1)
- SEC31A (SEC31 homolog A, COPII component)
- RTN4 (reticulon 4)
- BIRC6 (baculoviral IAP repeat containing 6)
- AHNAK (AHNAK nucleoprotein)
- NBEAL1 (neurobeachin like 1)
- ARPC2 (actin related protein 2/3 complex subunit 2)
- DKK3 (dickkopf Wnt signaling pathway inhibitor 3)
- GNAQ (G protein subunit alpha q)
- SEC24D (SEC24 homolog D, COPII component)
- IFIT2 (interferon induced protein with tetratricopeptide repeats 2)
- UAP1 (UDP-N-acetylglucosamine pyrophosphorylase 1)
- GTF2IRD1 (GTF2I repeat domain containing 1)
- GCC2 (GRIP and coiled-coil domain containing 2)
- MYADM (myeloid associated differentiation marker)
- ZNF217 (zinc finger protein 217)
- NSD3 (nuclear receptor binding SET domain protein 3)
- HLA-E (major histocompatibility complex, class I, E)
- ANXA2 (annexin A2)
- TMEM263 (transmembrane protein 263)
- CPEB4 (cytoplasmic polyadenylation element binding protein 4)
- TAPBP (TAP binding protein)
- COPB1 (coat protein complex I subunit beta 1)
- KIFAP3 (kinesin associated protein 3)
- ANKHD1 (ankyrin repeat and KH domain containing 1)
- GLIS3 (GLIS family zinc finger 3)
- TAOK1 (TAO kinase 1)
- ZNF207 (zinc finger protein 207)
- SPDYA (speedy/RINGO cell cycle regulator family member A)
- MYO9B (myosin IXB)
- FBN1 (fibrillin 1)
- IQGAP1 (IQ motif containing GTPase activating protein 1)
- LMAN1 (lectin, mannose binding 1)
- JUN (Jun proto-oncogene, AP-1 transcription factor subunit)
- RAB1A (RAB1A, member RAS oncogene family)
- SUCO (SUN domain containing ossification factor)
- RBM25 (RNA binding motif protein 25)
- CTSB (cathepsin B)
- GNAS (GNAS complex locus)
- FBXO11 (F-box protein 11)
- THBS2 (thrombospondin 2)
- EEF2 (eukaryotic translation elongation factor 2)
- DHRSX (dehydrogenase/reductase X-linked)
- TCF25 (TCF25 ribosome quality control complex subunit)
- GFPT1 (glutamine--fructose-6-phosphate transaminase 1)
- CD59 (CD59 molecule (CD59 blood group))
- VDAC1 (voltage dependent anion channel 1)
- TNKS (tankyrase)
- GARS1 (glycyl-tRNA synthetase 1)
